Organism: Homo sapiens
Source: Harmonizome dataset DeepCoverMOA Drug Mechanisms of Action
Set type: drug perturbation
Association: gene-small molecule associations by differential expression of gene following small molecule perturbation
Measurement: protein expression by mass spectrometry

High expression (100):
- PPP1R26 (protein phosphatase 1 regulatory subunit 26)
- CYP1A1 (cytochrome P450 family 1 subfamily A member 1)
- ZSCAN32 (zinc finger and SCAN domain containing 32)
- DNAL4 (dynein axonemal light chain 4)
- TTLL4 (tubulin tyrosine ligase like 4)
- LRRC58 (leucine rich repeat containing 58)
- P3H2 (prolyl 3-hydroxylase 2)
- AASDH (aminoadipate-semialdehyde dehydrogenase)
- ALPK3 (alpha kinase 3)
- DEPDC5 (DEP domain containing 5, GATOR1 subcomplex subunit)
- HMGCL (3-hydroxy-3-methylglutaryl-CoA lyase)
- OGG1 (8-oxoguanine DNA glycosylase)
- ALDH1A1 (aldehyde dehydrogenase 1 family member A1)
- JPT1 (Jupiter microtubule associated homolog 1)
- DNAH5 (dynein axonemal heavy chain 5)
- LOXL2 (lysyl oxidase like 2)
- DNAH14 (dynein axonemal heavy chain 14)
- NPHP3 (nephrocystin 3)
- CEBPA (CCAAT enhancer binding protein alpha)
- RNF146 (ring finger protein 146)
- MYO3A (myosin IIIA)
- DNAH2 (dynein axonemal heavy chain 2)
- ZDHHC12 (zDHHC palmitoyltransferase 12)
- SH3RF2 (SH3 domain containing ring finger 2)
- HSBP1 (heat shock factor binding protein 1)
- H2AX (H2A.X variant histone)
- WSB1 (WD repeat and SOCS box containing 1)
- TMEM200A (transmembrane protein 200A)
- ADGRF1 (adhesion G protein-coupled receptor F1)
- MID1IP1 (MID1 interacting protein 1)
- FAR2 (fatty acyl-CoA reductase 2)
- ARL4C (ARF like GTPase 4C)
- GSKIP (GSK3B interacting protein)
- YAP1 (Yes1 associated transcriptional regulator)
- LRP5 (LDL receptor related protein 5)
- FAM234A (family with sequence similarity 234 member A)
- HPCAL1 (hippocalcin like 1)
- COPRS (coordinator of PRMT5 and differentiation stimulator)
- ATP6V1F (ATPase H+ transporting V1 subunit F)
- ATG4D (autophagy related 4D cysteine peptidase)
- ALDH1A3 (aldehyde dehydrogenase 1 family member A3)
- TESK1 (testis associated actin remodelling kinase 1)
- IL6ST (interleukin 6 cytokine family signal transducer)
- MIGA2 (mitoguardin 2)
- SUGCT (succinyl-CoA:glutarate-CoA transferase)
- LGALS3 (galectin 3)
- RPS20 (ribosomal protein S20)
- TPM1 (tropomyosin 1)
- MFSD6 (major facilitator superfamily domain containing 6)
- NENF (neudesin neurotrophic factor)
- GON7 (GON7 subunit of KEOPS complex)
- SLC1A1 (solute carrier family 1 member 1)
- JARID2 (jumonji and AT-rich interaction domain containing 2)
- COX5A (cytochrome c oxidase subunit 5A)
- CKS2 (CDC28 protein kinase regulatory subunit 2)
- B2M (beta-2-microglobulin)
- ENO1 (enolase 1)
- HSPA8 (heat shock protein family A (Hsp70) member 8)
- RPLP2 (ribosomal protein lateral stalk subunit P2)
- CFAP410 (cilia and flagella associated protein 410)
- COA4 (cytochrome c oxidase assembly factor 4 homolog)
- BID (BH3 interacting domain death agonist)
- UBE2C (ubiquitin conjugating enzyme E2 C)
- NDUFAB1 (NADH:ubiquinone oxidoreductase subunit AB1)
- PFDN5 (prefoldin subunit 5)
- IP6K2 (inositol hexakisphosphate kinase 2)
- ZSCAN31 (zinc finger and SCAN domain containing 31)
- SPTBN4 (spectrin beta, non-erythrocytic 4)
- SAMD9 (sterile alpha motif domain containing 9)
- TOMM5 (translocase of outer mitochondrial membrane 5)
- JMJD8 (jumonji domain containing 8)
- HIF1A (hypoxia inducible factor 1 subunit alpha)
- PLAAT3 (phospholipase A and acyltransferase 3)
- COMMD8 (COMM domain containing 8)
- MYH6 (myosin heavy chain 6)
- C1orf50 (chromosome 1 open reading frame 50)
- ZNF496 (zinc finger protein 496)
- OBSL1 (obscurin like cytoskeletal adaptor 1)
- MIEN1 (migration and invasion enhancer 1)
- EHF (ETS homologous factor)
- MT1L (metallothionein 1L (pseudogene))
- PXDN (peroxidasin)
- XTBD1 (XRN2 binding domain containing 1)
- S100A2 (S100 calcium binding protein A2)
- PFDN6 (prefoldin subunit 6)
- COA5 (cytochrome c oxidase assembly factor 5)
- GAPDH (glyceraldehyde-3-phosphate dehydrogenase)
- GPANK1 (G-patch domain and ankyrin repeats 1)
- MYCBP (MYC binding protein)
- CD58 (CD58 molecule)
- CLSPN (claspin)
- SNX25 (sorting nexin 25)
- PTMS (parathymosin)
- HCFC2 (host cell factor C2)
- DNAJB2 (DnaJ heat shock protein family (Hsp40) member B2)
- BANF1 (barrier to autointegration nuclear assembly factor 1)
- CCT3 (chaperonin containing TCP1 subunit 3)
- GID8 (GID complex subunit 8 homolog)
- LGALS1 (galectin 1)
- ITPKA (inositol-trisphosphate 3-kinase A)

Low expression (100):
POF1B AZGP1 SGSH DUSP7 MCTP2 FGA PIP PLXNA3 F13A1 ZC3H14 EFCAB7 GPR179 SHLD2 QTMAN CRIM1 AHR BCORL1 LEPROTL1 SLC6A8 NDFIP2 TNFRSF12A IFITM3 CHAC1 ZNF337 PDGFC
ZNF136 ZSCAN25 PLXNB1 SF1 MYH15 PRKCH ZNF175 ALYREF ZC3H6 PIM3 MARK4 MBNL2 PTBP1 STARD4 SLC38A2 KCNN4 TAGLN EMP3 GREB1 TSPAN15 CPA4 ZNF444 MYZAP PCNX1 SLC6A6
NAGS ZNF124 F3 C5orf34 POMT1 RNF13 FTL ATF3 ARHGEF17 HIVEP1 MISO1 FSTL1 SAMD4A SIX5 PPP2R5C PDIA4 TRIB3 TRAF3IP2 ALDOA TMEM59 TMEM38B LYST CGNL1 CTTNBP2 PSIP1
SPIDR NAPEPLD GLT8D1 MINDY4 SYDE1 WNT10B SLC19A2 PDE8A GLI4 ARHGAP31 ZNF205 SLC39A14 PRKCG ZNF22 CD63 TSPAN33 FN1 IFRD1 STOM ENC1 SCMH1 VKORC1L1 ARL15 ABTB2 BCL2L1

Gene list: NS309
Link: https://pubchem.ncbi.nlm.nih.gov/compound/135502903
